naltrexone-5765
Homo sapiens, Harmonizome dataset CMAP Signatures of Differentially Expressed Genes for Small Molecules

Set type: small molecule perturbation
Association: gene-small molecule associations by differential expression of gene following small molecule perturbation
Measurement: gene expression by microarray

Increased expression (99):
- ABCB9 (ATP binding cassette subfamily B member 9)
- ACSM3 (acyl-CoA synthetase medium chain family member 3)
- ADAMTS5 (ADAM metallopeptidase with thrombospondin type 1 motif 5)
- ADAP1 (ArfGAP with dual PH domains 1)
- ADGRB1 (adhesion G protein-coupled receptor B1)
- ADH1B (alcohol dehydrogenase 1B (class I), beta polypeptide)
- ANXA10 (annexin A10)
- ARHGAP44 (Rho GTPase activating protein 44)
- ARMCX2 (armadillo repeat containing X-linked 2)
- ARTN (artemin)
- BGN (biglycan)
- BMP2 (bone morphogenetic protein 2)
- BMP2K (BMP2 inducible kinase)
- BMP5 (bone morphogenetic protein 5)
- C3AR1 (complement C3a receptor 1)
- CACNA1I (calcium voltage-gated channel subunit alpha1 I)
- CCDC177 (coiled-coil domain containing 177)
- CFAP69 (cilia and flagella associated protein 69)
- CNPY4 (canopy FGF signaling regulator 4)
- CNR2 (cannabinoid receptor 2)
- CNTNAP3B (contactin associated protein family member 3B)
- COL10A1 (collagen type X alpha 1 chain)
- COL15A1 (collagen type XV alpha 1 chain)
- CROCC (ciliary rootlet coiled-coil, rootletin)
- CYP3A5 (cytochrome P450 family 3 subfamily A member 5)
- DAAM2 (dishevelled associated activator of morphogenesis 2)
- DOK1 (docking protein 1)
- DYRK1A (dual specificity tyrosine phosphorylation regulated kinase 1A)
- DZIP1 (DAZ interacting zinc finger protein 1)
- EDA (ectodysplasin A)
- EDIL3 (EGF like and discoidin domains 3)
- FABP3 (fatty acid binding protein 3)
- FGF18 (fibroblast growth factor 18)
- FGFR2 (fibroblast growth factor receptor 2)
- GAS2 (growth arrest specific 2)
- GMPR (guanosine monophosphate reductase)
- GNG7 (G protein subunit gamma 7)
- GNL3LP1 (G protein nucleolar 3 like pseudogene 1)
- GRIA4 (glutamate ionotropic receptor AMPA type subunit 4)
- GSTA3 (glutathione S-transferase alpha 3)
- HDAC6 (histone deacetylase 6)
- HLA-DMB (major histocompatibility complex, class II, DM beta)
- HNF4A (hepatocyte nuclear factor 4 alpha)
- HOOK1 (hook microtubule tethering protein 1)
- IRF2BP1 (interferon regulatory factor 2 binding protein 1)
- ITGA4 (integrin subunit alpha 4)
- ITIH2 (inter-alpha-trypsin inhibitor heavy chain 2)
- KCNB1 (potassium voltage-gated channel subfamily B member 1)
- KIF1A (kinesin family member 1A)
- KRT34 (keratin 34)
- LAMB4 (laminin subunit beta 4)
- LOC79999
- LY86 (lymphocyte antigen 86)
- MERTK (MER proto-oncogene, tyrosine kinase)
- MFAP3 (microfibril associated protein 3)
- MUC4 (mucin 4, cell surface associated)
- MYCNOS (MYCN opposite strand)
- MYL4 (myosin light chain 4)
- NAALAD2 (N-acetylated alpha-linked acidic dipeptidase 2)
- NPC1 (NPC intracellular cholesterol transporter 1)
- OGFR (opioid growth factor receptor)
- OR10H1 (olfactory receptor family 10 subfamily H member 1)
- OTUD4 (OTU deubiquitinase 4)
- PAFAH1B3 (platelet activating factor acetylhydrolase 1b catalytic subunit 3)
- PAIP2B (poly(A) binding protein interacting protein 2B)
- PAX8 (paired box 8)
- PLA1A (phospholipase A1 member A)
- POLL (DNA polymerase lambda)
- PRB3 (proline rich protein BstNI subfamily 3)
- PRDM12 (PR/SET domain 12)
- PTGDS (prostaglandin D2 synthase)
- RABEP1 (rabaptin, RAB GTPase binding effector protein 1)
- RBBP9 (RB binding protein 9, serine hydrolase)
- RBFA (ribosome binding factor A)
- RCAN2 (regulator of calcineurin 2)
- RHBDD3 (rhomboid domain containing 3)
- SARDH (sarcosine dehydrogenase)
- SERPINB13 (serpin family B member 13)
- SH3BP2 (SH3 domain binding protein 2)
- SLC16A6 (solute carrier family 16 member 6)
- SLC17A7 (solute carrier family 17 member 7)
- SLC35F5 (solute carrier family 35 member F5)
- STC1 (stanniocalcin 1)
- STK11 (serine/threonine kinase 11)
- SYNDIG1 (synapse differentiation inducing 1)
- SYNGR3 (synaptogyrin 3)
- TAS2R10 (taste 2 receptor member 10)
- TBC1D2B (TBC1 domain family member 2B)
- TBXA2R (thromboxane A2 receptor)
- TNFRSF25 (TNF receptor superfamily member 25)
- TNFSF10 (TNF superfamily member 10)
- TNK2 (tyrosine kinase non receptor 2)
- TUBA3C (tubulin alpha 3c)
- UNC13A (unc-13 homolog A)
- YIF1B (Yip1 interacting factor homolog B, membrane trafficking protein)
- ZC2HC1C (zinc finger C2HC-type containing 1C)
- ZNF140 (zinc finger protein 140)
- ZNF224 (zinc finger protein 224)
- ZNF529 (zinc finger protein 529)

Decreased expression (98):
NPM3, FLVCR2, HOXC8, TUBA4B, METTL25B, NT5DC3, ATG16L1, PC, H2AC13, GRTP1, LYPD3, P2RY6, EYA4, POLM, TRMT2A, ZNF76, B3GALT4, RTL10, LOC257152, MYO1F, WDR4, MRNIP, WNT7A, H1-3, RPL23AP32,
ANKRD36, TOM1, STARD3, PSMB8, MYO1D, CLEC16A, BDH1, ASPSCR1, DOCK1, S100A3, TEDC2, C1RL, PLCB3, PODXL2, NBEAL2, STK16, CLDN11, ERMAP, TRPV1, CSF1R, INO80D, ALDH2, HDAC7, TMCC2, ZNF573,
CNNM4, MBTD1, COBL, CDK3, IFNA17, ITK, RNF2, PRR15L, PDE12, ARL15, STBD1, FSTL3, DEF6, CA5BP1, RAC3, ETV4, SLITRK5, CLUHP3, LRFN3, CISH, LMO7, IL17RB, FKBP10, ATAT1, NT5M,
ZBTB6, ANKRD2, MGC12488, GBF1, GALT, BET1L, PHEX, OR12D2, RUFY2, TUT1, KRT8P12, ZNF768, PAQR4, ZNF862, OPA3, MT1M, FBRS, NKX3-2, ALG12, SOBP, ERCC5, EDC3, SPEG
